Organism: Homo sapiens
Source: Harmonizome dataset Tahoe Therapeutics Tahoe 100M Perturbation Atlas
Set type: drug perturbation
Association: gene-drug perturbation associations by differential expression of gene following drug perturbation
Measurement: gene expression by RNA-seq

Increased expression (100):
NPM1, CANX, CXCL8, PTGS2, CYP1B1, HSP90B1, P4HA1, SF3B1, PRRC2C, HSPA5, YWHAE, SUCO, HNRNPH1, EXT1, CEP350, RAD21, BIRC6, ZC3H11A, VCL, ASH1L, HNRNPU, UBE2K, CALU, UBR5, NAP1L1,
ARID4B, GFPT1, FAT1, KDM3A, ARIH1, VMP1, EREG, TXNIP, TRIO, SRP54, CALR, TTC3, CRIM1, AHR, AKAP12, HIVEP2, COPA, PDXDC1, RNF145, PTPN12, MARK3, RBPJ, ZCCHC7, ASAP1, FAM13B,
ITCH, ELL2, PPP1R15B, TPR, PSME4, SEC23A, PLEKHA5, KDM2A, SFXN1, ARL6IP1, CLTC, UBE2H, NPAS2, SMAD3, PICALM, RAB8B, ZSWIM6, TNKS, RAB6A, BIRC3, NR3C1, KDM5B, ATP2B4, NUP58, ETNK1,
UBE2B, TAF1D, CREBRF, PPP1R12B, SPDYA, RAB18, PJA2, GPCPD1, GOLT1B, RICTOR, PPP1CB, SIK3, ENAH, NFAT5, RABGEF1, ARF4, ZNF146, KCNK1, COG5, ABL2, TBC1D8, CTNND1, AKAP9, PGK1, WDR45B

Decreased expression (100):
MT2A NRG1 GAPDH FN1 TMSB10 NDRG1 HSP90AA1 FTL RPL35A ASPH HMGA2 RPS6 GBE1 RPL9 KCNMA1 LIMCH1 IFI27 DCBLD2 RPLP1 GLIS3 PHLDA1 FTH1 RPL12 IER3 RPL36
RPS19 HLA-B PDE4D RPL11 HMGA1 NUCKS1 ZC3HAV1 SYT1 IFI16 VIM RPL34 RPS12 RPS27 GPC6 GNAS GRB10 RPL19 PLCB1 NRP1 RPL37A STAT1 RPL37 KCNQ5 TPI1 RPS8
POTEF S100A6 PTPRD TTC28 EFNA5 RTN4 RPL38 RPS25 RPL23 TRA2B CDH11 RAD51B BABAM2 RNF213 TSHZ2 RPL26 ETV1 TOP1 PTMA LRMDA FBXO32 PCDH7 RPL30 CENPF RPL8
MARCKS ITGA1 IFI44L SLC35F3 RAB7A TFG S100A10 S100A9 FOSB SP100 EXOC4 RPS24 RPS21 RPS27A TIMP1 AOPEP NRIP1 DHRS3 FHIT SYNJ2 ALCAM RRBP1 RPS20 KLHL5 SDCCAG8

Set: Vandetanib_SW 900
Vandetanib perturbation in SW 900 cell line (Tahoe Therapeutics)
